Huntington's disease DOID-12858 mouse GSE5786 sample 721
Mus musculus, Enrichr library Disease Perturbations from GEO

Study: GSE5786
Set type: genes differentially expressed in disease samples or models against controls
Resource: http://www.ncbi.nlm.nih.gov/geo/

Up-regulated or higher (369):
Rpl6, Spin1, Wdfy1, Arl3, Atp6v0d1, Rpl3, Cdhr1, Hp1bp3, Ppp1r1b, Meis2, Iqschfp, Ppp1r13b, Kcnab1, Psat1, Pisd-ps3, Xist, Pde10a, Chgb, B230337E12Rik, Zic1, Rpl11, Rem2, Cck, Gm11847, Prkar1a,
Pisd-ps1, Hspa5, Spock3, Cct5, Cnr1, Mrfap1, Cacna2d3, Camk4, Slc25a14, Dio2, Rgs7bp, Ly6a, Camk1g, Wdr7, Eif5a, Cdk2ap1, Pgrmc1, Lamp1, Gabarapl1, Hpca, Eif1, Dusp14, Eef1a2, Rian, Sf1,
Gm10268, Serpine2, Malat1, Manf, Ccn2, Eef1g, Rgs4, Rpl14-ps1, Camkv, Nts, Hsp90aa1, Rbfox3, Ppia, Pltp, Gabra2, Oaz1, Ttr, Rap1gap, Kazn, Dusp1, Calm1, Rbfox1, Ppp1r2, Selenom, Noct,
Atp2a2, Eif3k, Swi5, Slc2a13, Arpc2, Eif3g, Josd1, C78339, Ssr3, Rps14, Atp2b1, Gabarap, Nrgn, Rpl13, Nnat, Gstm5, Syt1, Cracdl, Prkcg, Tubb2a, Pik3r4, Lmtk2, Rapgef2, Rasl10b, Ddx17,
Eif3f, Gm12191, Ppp1ca, Ppp1cc, Naca, Snx3, Ly6h, Srp54a, Scrg1, Ywhab, Ociad2, Nsg2, Hmgb1, Inf2, Mat2a, Hspa8, Snhg11, Rtn1, Tmem59l, Eif1b, Celf4, B2m, Nap1l5, Pcbp1, Pfn1,
Tma7, Rbbp7, Dnaja1, Tmem18, Crip2, Tspyl4, Hpcal4, Hax1, Rac1, Calm2, Rcn2, Klf9, Atp6ap2, Rpl7, Hexb, Chst1, Gstp1, Gnas, 2310076G05Rik, Egr1, Ndfip1, Tuba1b, Cap2, Rps5, Syn1,
Ppme1, Hbb-b1, Pdp1, Gdi2, Xbp1, Pde7b, Ina, Enc1, Dctn3, Pcdh8, Psap, Thy1, Selenop, Hsph1, Pink1, Fam241a, G3bp2, Itpr1, Hsp90ab1, Actn4, Drd1, Ppp1r16b, Sh2d5, Camk2n2, Rab15,
Hnrnph1, Scn4b, Gm6402, Rps9, Cd81, Pea15a, Tmem130, Sfpq, A830010M09Rik, Pld3, AY036118, Adcy5, Mapk4, Uqcc2, Rgs17, Psmc4, Mast3, Vsnl1, Sfxn1, Wipf3, Rpn1, Rpl18a, Lzts3, Bod1, Phf5a,
Gabbr1, Mt2, Sst, Amd1, Trim9, Mfge8, Smim14, Lxn, Chordc1, Tomm20, Ago2, Slc24a3, Nr4a1, C230098O21Rik, Mlf2, Sesn3, Pnma8b, H2az1, Rps15a, Pde1b, Rpl8, Pde2a, Sub1, Rpl26, Pabpn1,
Zdhhc14, Nt5dc3, Ptges3, Zcchc12, Drd2, Nedd4, Add1, Arpp19, Tspan13, Rragd, Rpl19, Psd, 2310022B05Rik, Rnf227, Pacsin1, Aldoc, Dynll1, Sdc4, Gpr6, Arl6ip5, Pantr1, Ctnnb1, Nsmf, Dynll2, Map2k1,
Vbp1, Lrrk2, Gm5805, Nckap1, Scn3b, Fam171b, Clu, Atp2b2, Eeig2, Rpl27a, Hnrnpa2b1, Ncdn, Nap1l2, Rpl13a, Itm2c, Ubc, Rps6-ps4, Bmerb1, Htra1, Cyp46a1, Ndn, Septin5, Slc2a1, Hnrnpc, Gpr88,
Ppp3r1, Cstf2t, Rplp1, Hmgn1, Phactr1, Hacd3, Egr3, Pam, Kifbp, 2900072G11Rik, Gm6788, Mal, Sgk1, Pfn2, Smim48, Ctxn1, Gja1, Sowaha, Cryab, Ddn, Vgf, Atp6v1g2, Enpp5, Cacybp, Calr,
Hmgn2-ps1, Rheb, Slc22a17, Oaz1-ps, Camk2b, Vti1b, Rasd2, Vmp1, Foxg1, Lamtor1, Maged1, Dmxl2, Rab3a, Actr3, Cdk17, Atp6v0c, Chn1, Ckb, Ly86, Syne1, Pfdn6, Osbpl8, Penk, Dhx15, Basp1,
AI593442, Cmip, Vps35, Anp32b, Myl12b, Tsc22d1, Ywhah, GM20253, Rpl32, 5031426D15Rik, Morf4l2, Map1lc3a, Mettl9, Tvp23b, Tmem178, Rpl10, Cldn11, Dek, Gnb1, Trappc8, Atp5mk, Pkp4, Myo5a, B3gnt2, Prkcb,
Pdcd6, Hexa, Ttc3, Fbxl16, Lcmt1, Clk1, A430108E01RIK, Arl6ip1, Homer1, Pdpk1, Tuba1a, Rasgef1a, Fau, Meg3, Bnip3, Arpp21, Hsp90b1, Morf4l1, Gabra4

Down-regulated or lower (231):
Oip5os1, Scg2, Atp5po, Tubb2b, Kcnab2, Ptgds, Rpl31-ps12, Nme2, Fabp5, Atp5if1, Trf, Synpr, Gm4076, Actg1, Cox6c, Snhg14, Atp1b1, Rab5a, Cops9, Ndufb6, Uqcrc2, S100b, Coxfa4, Gm10293, Ndufa13,
Cplx1, Got1, Mef2a, Ndufa1, Atp5mj, Rpl39-ps1, Mobp, Tmem181b-ps, Hmgb3, Gabra1, Gm14326, Cox6a1, Glo1, Cst3, Unc13c, Atp5mc3, Ndufa8, Plp1, Gm13430, Zkscan16, Uqcrc1, Stk25, Uqcrh, Scg5, Gapdh,
Uchl1, Atp5pd, Ca2, Ndufs1, Rpl22, Rgs2, Apoo, Atp5pf, Cox7c, Gm1976, Ubb-ps, GM19558, Ndufb9, Cs, Pgam1, Prdx1, Mir124-2hg, Uqcr10, Prdx2, Snap25, Ugt8a, Nptn, Itm2a, Hadhb, Tkt,
Ngef, Ndufc2, Armcx2, Sorl1, Sucla2, Apoe, Cend1, Rnaset2b, Ca11, Hmgn3, Cox5a, Vdac3, Ndufc1, Ndufa5, Mdh1, Idh3b, Dpy19l1, Sdha, Nipa1, Strip2, Sez6l2, Dstn, Scd1, Nomo1, Atp5f1a,
Bcas1, Eef1a1, Echs1, Rps2, Abat, H1f2, Mpc1, Mag, Aco2, Kifc2, Fth1, Pkm, Chchd2, Gad1, Rpl28, Fam107a, Tmsb4x, Nefm, Necab1, Park7, Tpi1, Pnma8a, Sdhc, Prdx3, Elovl5,
Mal2, Ndufb11, Ndufv3, Gng7, Actr2, Atp5f1b, Omg, Gabrb3, Lancl1, Nudt19, Ndrg4, Cox4i1, Slc25a4, Tprg1l, Glrx5, Pttg1, Atp5mf, Atp1a2, Nrsn1, Pvalb, Idh3g, Ndufs5, Rpl7a, Bcan, Oxct1,
Lactb, Atp5mc1, BC094435, Fuom, Ssbp4, Trak2, Uqcrfs1, Cox6b1, H1f0, Ppp1r21, Htr2c, Isca1, Mbp, Rpl38, GM3601, Rps24, Phyh, Acot7, Pyurf, 8030445P17Rik, Qdpr, Ldhb, Ndufa9, Ndufb10, Apod,
Pgk1, Ppargc1a, Pllp, Klhl13, Ndufs2, Timm17a, Gng11, Neat1, Atp5pb, Cadm4, Gm10221, Cyc1, Crocc, Ech1, Ghitm, Cdh9, Ndufb5, Uqcr11, Ppp1r14a, Rpl22l1, Mid1ip1, Ndufa12, Tmx2, S100a1, Eid1,
Chchd10, Tmem68, Atp5f1e, Sdhb, Idh3a, Shisa4, Higd2a, Gm8225, Glud1, Lynx1, Erdr1x, Ftl1, Scd2, LOC630855, Efhd2, Cycs, Snhg8, Rps29, Atp5f1c, Uqcrb, Slc25a3, Ndufb8, Pdha1, Dynlt3, Slc25a5,
Hmgcs1, Arl1, Snrnp40, Cox7a2, Atp5me, A230058F20Rik
